Gene list: Propentofylline
Species: Homo sapiens
Database: Enrichr library LINCS L1000 Chem Pert Consensus Sigs
Set type: genes differentially expressed after treatment with a drug or compound
Resource: https://maayanlab.cloud/sigcom-lincs/#/Download

Up-regulated or higher (246):
A2M, ACAT2, ADD3, ADIRF, AHCY, AIF1, ALOX5, ANPEP, ANXA1, APOE, AQP3, AQP9, ARNT2, ASPH, BID, BMPR1A, C3AR1, CALD1, CCL19, CCL2, CCL8, CCNB1, CCNE2, CCNF, CD14,
CD163, CD302, CD36, CD44, CDCA4, CDKN1C, CENPE, CFAP298, CHN1, CHST2, CKS1B, CLEC7A, CLIC2, CNN2, CNN3, CNPY3, COL15A1, COL1A2, COL3A1, COL5A1, COL5A2, COL6A3, CRIP2, CRK, CRKL,
CSGALNACT1, CTSC, CXCL10, CXCL12, CXCL9, CYP4B1, DAXX, DBI, DEFA5, DENND5A, DIO2, DLK1, DPYD, DPYSL3, EEF1E1, EIF2S3, EIF5A, EMX2, EPHX1, ERGIC2, EXOSC4, F13A1, FABP6, FAM13A, FANCI,
FASN, FBXO5, FCGR2A, FCN1, FGF13, FGFR2, FGFR3, FGL2, FKBP4, FPR1, FYB1, GALNT7, GGH, GIMAP5, GLUD1, GNAI1, GNG11, GNMT, GRB7, GUCY1A1, GZMK, HAT1, HCK, HHEX, HK2,
HLA-DMB, HSBP1, HSPA4, HSPA6, IARS2, ID1, IFRD2, IGF2BP3, IGFBP5, IKBKE, IMP4, INA, INHBB, ITGAE, ITM2A, KCNJ16, KCNJ2, KMO, KRT7, L1CAM, LEF1, LMO3, LRRC17, LSM2, LSM6,
LUM, LY6E, LY96, LYN, MAFB, MAGEA3, MAGEA6, MAPKAPK3, MARCKS, MARCKSL1, MBOAT7, MCUB, MME, MMP11, MMP9, MRPL40, MSMO1, MT1G, MT1X, MYBL2, NELFCD, NELL1, NETO2, NGRN, NMI,
NPL, NR2F1, NR2F2, NTRK2, NTS, NUP107, NUSAP1, OIP5, OLFM1, OSMR, P2RX5, P2RY13, PAN2, PAX5, PBK, PCDH9, PCLO, PDCD5, PDE1A, PDE8B, PDGFC, PDGFRL, PGAP3, PID1, PLP2,
PLPP3, PLSCR3, POGLUT1, POLR1C, POLR2I, PON2, PPM1F, PPOX, PPP3CA, PRAME, PRKD3, PRR15L, PSAT1, PSMC3, QPCT, RAB11FIP2, RAB21, RANBP1, RBMS1, RFC2, RHOBTB3, ROBO1, SCGB1D2, SCUBE2, SDC2,
SEC62, SECTM1, SELENOT, SEMA3C, SERPINA1, SERPINF1, SFRP1, SGK1, SHC1, SLC19A1, SLC22A4, SLC27A3, SLCO3A1, SMAD1, SNX13, SPARC, SPARCL1, SSBP2, STC1, STIMATE, STXBP2, SUV39H1, TBC1D9, TGFBI, THY1,
TIMM13, TKT, TMEM14B, TMEM204, TMEM223, TMT1A, TOR3A, TPSAB1, TPSB2, TSPAN4, TSPYL5, TXNDC9, TYROBP, UBE2C, UBE2E3, UBE2S, UGT2B28, WASHC4, WNT5A, WT1, YWHAB

Down-regulated or lower (244):
AAMDC, ABCG1, ACKR3, ADAMTS1, ADD1, ADGRG6, ADO, AHCYL2, AHR, AK1, ALAS1, ALOX5AP, AMOTL2, AOC1, AREG, ARHGEF12, ARMCX1, ARMCX2, ARMCX3, ARMCX6, ASS1, ATF3, AZU1, BAMBI, BEX4,
BMP2, BPIFA1, BST2, BTG1, BTN3A1, CALCA, CALCOCO2, CAMK2N1, CANT1, CAP1, CAPN2, CCN2, CD200, CD55, CD69, CDH17, CEACAM5, CEACAM6, CELF2, CES1, CFTR, CHAC1, CHI3L1, CLEC11A, CLIC5,
COBL, COG7, COL9A2, CPT1A, CREB1, CRIM1, CRY1, CRYAB, CTH, CTSD, CTSG, CTSH, CTTN, CXCL1, CXCL2, CXCL3, CXCL5, CXCL6, CXCL8, CYP3A5, DAAM1, DAPK1, DDIT3, DDX3Y, DIAPH1,
DNTT, DUSP4, DUSP5, E2F2, EDEM1, EDN1, EGR2, EIF1, EIF1AY, ELN, ENPP4, EXT1, F2RL1, FAM117A, FEZ1, FGF9, FHL2, FLI1, FN1, FNBP1, FOSB, GAB2, GALNT12, GAS6, GATA6,
GCNT1, GCNT3, GEM, GOLGA8H, GPX3, GRAMD2B, GRSF1, HACD1, HBEGF, HERC1, HLA-B, HLA-C, HLA-F, HMOX1, HS3ST1, HSD17B2, HTATIP2, HTRA1, IFI27, IFNAR2, IGFBP6, INAVA, ITGA7, ITGAM, JCHAIN,
JMJD1C, KAZN, KDELR3, KDM5D, KHDRBS3, KLF10, KLF6, KLK10, KLK11, KLK5, KRT14, LAMB3, LAMC2, LCN2, LGALS3BP, LGALS4, LGALS8, LIMA1, LPL, LRP10, MAFF, MAGED1, MAOB, MAPKAPK2, MAPKBP1,
MAST4, MCOLN1, MEF2C, MIA, MICAL1, MUC5B, MYB, MYH10, MYO6, NISCH, NR4A2, OPTN, PAK1, PCK1, PCNA, PDLIM1, PHACTR1, PJA2, PLA2G2A, PLAAT3, PLAC8, PLEKHB1, PLK2, PPFIA1, PPP1R15A,
PROM1, PRTN3, PRUNE2, PTGS2, PTHLH, PTPRE, RAB11FIP1, RAB40B, RABGGTB, RARRES2, REC8, RPRD2, RPS4Y1, RSF1, RTN2, SAV1, SCAF4, SCG5, SCRG1, SEL1L3, SEMA4D, SERPINB1, SERPINB2, SERPINB9, SERPINE2,
SLC12A7, SLC1A1, SLC46A3, SMAD3, SMYD3, SORBS2, SOX10, SPATA20, SPINK2, SPINT2, SPON1, SPSB1, SQSTM1, SRGN, STAM, STK17A, STK26, STX3, SULT1C2, SYT11, TCAF1, TCTA, TDRD7, TFF1, TIMP3,
TM4SF1, TNFAIP3, TNFRSF10B, TNIP1, TPP1, TRAF1, TSPAN1, TSPAN13, TTC39A, UGCG, USP9Y, VAMP2, VAT1, VCPKMT, WASL, WDTC1, WSB1, ZCCHC8, ZFP36
